Organism: Homo sapiens
Source: Enrichr library Old CMAP
Set type: genes differentially expressed after treatment with a drug or compound
Resource: http://www.broadinstitute.org/cmap/

Up-regulated or higher (100):
GADD45A, ARMCX3, QKI, RIGI, LPIN1, BHLHE40, ZNF165, B9D1, MAFF, JUN, TES, ZNF318, SLCO4C1, IRS2, IFIH1, DDX60, DNMT3A, DDIT3, ATF3, TNFAIP3, RFX7, VASH2, TENT5C, NR4A2, KLF6,
FOS, TRIB1, ISG20, BTG1, IRF1, DNAJB9, CCNL1, HERC5, NEMP1, WIPI1, HERPUD1, DDIT4, SLC7A11, TGIF1, SAT1, TBL1XR1, PBXIP1, KLF10, KLF4, KLF2, KLHL24, HMGCR, TRIM2, PPP1R15A, PRDX2,
CDC25C, MT1F, H3C2, EPHA2, GADD45B, MAP3K8, CEBPB, CDKN1A, WDR62, MBNL2, CDR2, PNRC1, KCTD20, SLC1A4, POMT2, TSC22D3, VEGFA, IFIT1, CHAC1, IER2, SEC24D, MAP3K9, KIDINS220, IL6R, NDUFS8,
CCNG2, PMAIP1, ZBTB6, DUSP4, OASL, DSE, ZNF365, EGR3, INSIG1, EGR1, SRCAP, EFNA1, SAP30, HSD17B7, GEM, DHRS2, HMGCS1, SQLE, ELOVL4, RASSF1, DUSP10, DUSP1, IFIT2, BCL9, BCL6

Down-regulated or lower (100):
- ANXA2P3 (annexin A2 pseudogene 3)
- AP1S1 (adaptor related protein complex 1 subunit sigma 1)
- ARNT2 (aryl hydrocarbon receptor nuclear translocator 2)
- ARRB2 (arrestin beta 2)
- ATG16L1 (autophagy related 16 like 1)
- BAGE (B melanoma antigen)
- BATF (basic leucine zipper ATF-like transcription factor)
- BAX (BCL2 associated X, apoptosis regulator)
- CA5BP1 (carbonic anhydrase 5B pseudogene 1)
- CDR2L (cerebellar degeneration related protein 2 like)
- CFD (complement factor D)
- CGREF1 (cell growth regulator with EF-hand domain 1)
- CLPB (ClpB family mitochondrial disaggregase)
- CLSPN (claspin)
- CNN2 (calponin 2)
- CYP1A1 (cytochrome P450 family 1 subfamily A member 1)
- CYP2J2 (cytochrome P450 family 2 subfamily J member 2)
- DDX54 (DEAD-box helicase 54)
- DNAL4 (dynein axonemal light chain 4)
- DNM1 (dynamin 1)
- EEF2KMT (eukaryotic elongation factor 2 lysine methyltransferase)
- EIF2AK2 (eukaryotic translation initiation factor 2 alpha kinase 2)
- FHIP2B (FHF complex subunit HOOK interacting protein 2B)
- GDAP1 (ganglioside induced differentiation associated protein 1)
- GFOD1 (Gfo/Idh/MocA-like oxidoreductase domain containing 1)
- GTPBP3 (GTP binding protein 3, mitochondrial)
- H1-3 (H1.3 linker histone, cluster member)
- H1-4 (H1.4 linker histone, cluster member)
- HIRA (histone cell cycle regulator)
- HPS6 (HPS6 biogenesis of lysosomal organelles complex 2 subunit 3)
- IDI2-AS1 (IDI2 antisense RNA 1)
- IGFLR1 (IGF like family receptor 1)
- IL17RB (interleukin 17 receptor B)
- KIFC1 (kinesin family member C1)
- KLHL36 (kelch like family member 36)
- KREMEN2 (kringle containing transmembrane protein 2)
- KRI1 (KRI1 homolog)
- KRT8P12 (keratin 8 pseudogene 12)
- LAMA3 (laminin subunit alpha 3)
- LCP1 (lymphocyte cytosolic protein 1)
- LMNB1 (lamin B1)
- LOC729799
- LZTR1 (leucine zipper like post translational regulator 1)
- MAPK12 (mitogen-activated protein kinase 12)
- METTL16 (methyltransferase 16, RNA N6-adenosine)
- METTL8 (methyltransferase 8, tRNA N3-cytidine)
- MMACHC (metabolism of cobalamin associated C)
- MRPL17 (mitochondrial ribosomal protein L17)
- NFS1 (NFS1 cysteine desulfurase)
- ONECUT2 (one cut homeobox 2)
- OPHN1 (oligophrenin 1)
- PAQR6 (progestin and adipoQ receptor family member 6)
- PIN1 (peptidylprolyl cis/trans isomerase, NIMA-interacting 1)
- PIP5K1A (phosphatidylinositol-4-phosphate 5-kinase type 1 alpha)
- PLCXD1 (phosphatidylinositol specific phospholipase C X domain containing 1)
- POLH (DNA polymerase eta)
- POLR1B (RNA polymerase I subunit B)
- POTEKP (POTE ankyrin domain family member K, pseudogene)
- PPT2 (palmitoyl-protein thioesterase 2)
- PRAF2 (PRA1 domain family member 2)
- PRICKLE3 (prickle planar cell polarity protein 3)
- PRRG2 (proline rich and Gla domain 2)
- RAB8B (RAB8B, member RAS oncogene family)
- RABL6 (RAB, member RAS oncogene family like 6)
- RCC1L (RCC1 like)
- RIBC2 (RIB43A domain with coiled-coils 2)
- RNF19A (ring finger protein 19A, RBR E3 ubiquitin protein ligase)
- RPAIN (RPA interacting protein)
- RPS6KA1 (ribosomal protein S6 kinase A1)
- SLC35C1 (solute carrier family 35 member C1)
- SNUPN (snurportin 1)
- SPAG4 (sperm associated antigen 4)
- SPAG7 (sperm associated antigen 7)
- SREK1IP1 (SREK1 interacting protein 1)
- STAG3L1 (STAG3 cohesin complex component like 1 (pseudogene))
- STXBP2 (syntaxin binding protein 2)
- SUN2 (Sad1 and UNC84 domain containing 2)
- TAF5L (TATA-box binding protein associated factor 5 like)
- TCTN2 (tectonic family member 2)
- THNSL1 (threonine synthase like 1)
- TMC7 (transmembrane channel like 7)
- TMUB2 (transmembrane and ubiquitin like domain containing 2)
- TRAF2 (TNF receptor associated factor 2)
- TRMU (tRNA mitochondrial 2-thiouridylase)
- TRNAU1AP (tRNA selenocysteine 1 associated protein 1)
- TSSC4 (tumor suppressing subtransferable candidate 4)
- USB1 (U6 snRNA biogenesis phosphodiesterase 1)
- USP20 (ubiquitin specific peptidase 20)
- VEGFC (vascular endothelial growth factor C)
- WDCP (WD repeat and coiled coil containing)
- XRCC2 (X-ray repair cross complementing 2)
- YARS2 (tyrosyl-tRNA synthetase 2)
- YJU2 (YJU2 splicing factor homolog)
- ZDHHC24 (zDHHC palmitoyltransferase 24)
- ZNF14 (zinc finger protein 14)
- ZNF205 (zinc finger protein 205)
- ZNF254 (zinc finger protein 254)
- ZNF692 (zinc finger protein 692)
- ZNF816 (zinc finger protein 816)
- ZNF862 (zinc finger protein 862)

Set: chlorprothixene-5291
